Set: Gallic acid_HCT15
Species: Homo sapiens
Database: Harmonizome dataset Tahoe Therapeutics Tahoe 100M Perturbation Atlas
Description: Gallic acid perturbation in HCT15 cell line (Tahoe Therapeutics)
Set type: drug perturbation
Association: gene-drug perturbation associations by differential expression of gene following drug perturbation
Measurement: gene expression by RNA-seq

Increased expression (100):
AHNAK, ENO1, POTEF, MYH9, FAT1, PCBP2, EEF2, LDHA, EZR, NPM1, APLP2, RPL3, MCL1, P4HB, PPP1R15A, ACTG1, EIF4G2, ANXA2, MT2A, EIF4A1, DNAJC5, MYL6, TPM3, GAPDH, ITGA2,
TXNIP, P4HA1, UBR4, DSPP, DSCAM, HNRNPA1, GBE1, HSPA8, SDC4, DIAPH1, EEF1A1, EIF4B, SFPQ, TJP1, IPO7, YBX1, KRT8, RPS12, YWHAZ, ASPH, HNRNPU, YAP1, CTNNB1, PRKAR1A, HSP90B1,
BZW1, EIF3A, SRRM2, HSP90AB1, DYNC1H1, RPS3, SPTAN1, TIMP1, WWC1, B2M, YWHAG, UBE2D3, HIVEP2, DOCK5, RPL4, BRD2, PICALM, ENO2, ZSWIM6, ATF4, ARCN1, KTN1, NFE2L1, ZC3H13, FLNA,
ITPR3, CTNNA1, PDIA4, PNN, LOC102724023, ATP13A3, SF3A1, OGA, SPTBN1, GIGYF2, NFKB1, RPL23, N4BP2L2, EIF4H, PCMT1, AFDN, TXNRD1, CSDE1, TOP2B, ITGB1, PTPN1, FOS, ASAP2, NFKB2, MYO5B

Decreased expression (100):
NDRG1 PTMA TPT1 SCD TBC1D22A RPS6 ARL6IP1 RAD51B RPL35A WSB1 ERO1A DLG1 NFAT5 CCND1 HMGA2 FHIT HMGB1 SERINC5 SLC25A36 ASPM HMGA1 RPS24 MKI67 FUS RBM25
WASF2 TAS2R14 RBPJ VDAC1 RNF43 APBB2 PAN3 TOP2A EXOC4 INTS6 ZCCHC7 NUCKS1 TMSB10 TUBA1B GNAS CACNB4 LCORL ARID4B MGAT5 CENPF HOXB3 RRBP1 KPNB1 LPP SETD5
AP3B1 APOLD1 TMEM123 PATJ LMAN1 CUX1 DDX17 SLC38A2 SLCO1B3 TUBB ACBD6 THOC2 HNRNPA2B1 SCARB1 MAP4 IGF2BP3 HSPA5 NF1 TPX2 DCBLD2 RPS15 PIBF1 SH3BP4 TMEM263 GCC2
TNRC6B NFIA RPL8 RPS29 H1-0 ANKRD17 NBEAL1 SLC25A37 POLR2A ZNF395 NPEPPS ARF1 MSI2 RERE S100A10 SBF2 MKLN1 YEATS2 LMO7 GNPDA1 MXI1 ZFHX3 ZFAND3 ZMYND8 UBE2I
